Organism: Mus musculus
Source: Enrichr library HDSigDB Mouse 2021
Set type: gene signatures collected for Huntington's disease research
Resource: https://www.hdinhd.org/

Genes (77):
Gpsm1, Dpcd, Actc1, Dock10, Hmox1, Fam174c, Htt, Baalc, Cbx2, Galnt5, Lztfl1, Postn, Arrdc3, Rnf215, Cpeb1, Klf2, Epdr1, Tm9sf2, Sstr1, Ift22, Galnt15, Layn, Gdf15, Epm2aip1, Ctbs,
Slc27a3, Prpsap2, Dpp4, Ehd3, Rai1, Camk2n1, Nphp1, Samtor, Pip4p2, Phlda2, Fah, Uap1l1, Nnmt, Ddit4l, Xdh, Ccdc90b, Il17ra, Wdr55, Bbs5, Sst, Lmcd1, Pde7b, Ptgfr, Slc7a11, Pgf,
Efhd2, Scfd2, Fip1l1, Pik3cd, Sulf1, Mat2a, Pbx1, Txnrd1, Rgcc, Cul4b, Hsd11b1, Orc4, Ciz1, Pdlim1, Pappa, Odc1, Mbd5, Pcdh7, Foxn2, Psd3, Klhl41, Mab21l1, Sppl3, Prdx3, Tmem120a,
Gpcpd1, Sema4b

Set: Genes Changed In HD Fibroblasts Treated With ZFP-33074 Vs Control GSE127820
Study: GSE127820
